BRD-A73909368_-666_MCF7_6.0_h_10.0_um
Homo sapiens, Harmonizome dataset LINCS L1000 CMAP Signatures of Differentially Expressed Genes for Small Molecules

Set type: small molecule perturbation
Association: gene-small molecule associations by differential expression of gene following small molecule perturbation
Measurement: gene expression by L1000 assay

Increased expression (26):
- TPM2 (tropomyosin 2)
- COL3A1 (collagen type III alpha 1 chain)
- NTS (neurotensin)
- DDX3Y (DEAD-box helicase 3 Y-linked)
- CHKB (choline kinase beta)
- FGFR3 (fibroblast growth factor receptor 3)
- COLEC12 (collectin subfamily member 12)
- CAV2 (caveolin 2)
- TGFBI (transforming growth factor beta induced)
- COL1A2 (collagen type I alpha 2 chain)
- SRD5A1 (steroid 5 alpha-reductase 1)
- ANXA4 (annexin A4)
- EIF1AY (eukaryotic translation initiation factor 1A Y-linked)
- SERPINE2 (serpin family E member 2)
- ANPEP (alanyl aminopeptidase, membrane)
- 1060P11.3
- THBS2 (thrombospondin 2)
- RPS4Y1 (ribosomal protein S4 Y-linked 1)
- ANXA11 (annexin A11)
- RUBCNL (rubicon like autophagy enhancer)
- PRKAR2B (protein kinase cAMP-dependent type II regulatory subunit beta)
- CAPN2 (calpain 2)
- KDM5D (lysine demethylase 5D)
- VIM (vimentin)
- EMP1 (epithelial membrane protein 1)
- SEPTIN10 (septin 10)

Decreased expression (53):
CHD7, SETD5, ENC1, STC2, EEIG1, GCH1, HSPB8, KIF2A, PDGFA, CDR2, DCLRE1C, ZBTB35, BAG5, XBP1, TIMM9, TCN1, MED13, FADD, PPM1D, S100P, SOBP, HNRNPA1, ZHX2, DBF4, PIK3R1,
TNPO1, HILPDA, HOMER1, DHRS2, RHOBTB3, JMJD6, CA12, G0S2, MSL2, DYRK2, TBX2, SOX9, LPAR2, APPBP2, RLF, GEM, CDK7, MTF2, SLC6A14, TLK2, FASTKD5, NOL11, CRTC3, IER3, GATA2,
CDC42EP4, VGLL4, SOX4
